Organism: Homo sapiens
Source: Enrichr library LINCS L1000 Chem Pert
Set type: genes differentially expressed after treatment with a drug or compound
Resource: https://clue.io/

Up-regulated or higher (36):
MTHFD2 PSAT1 NIBAN1 ESR1 ALDH1A3 PRDX2 TFF3 AGR2 MAP1B ICAM2 MLLT11 ASNS PDLIM5 HSPA13 MARS1 FABP4 TCIM KCNE4 SRPX2 NRN1 NNMT ADGRG2 GABBR2 GATA3 ACTA2
IFI27 PHGDH LAMA3 DKK1 F3 MGP PMEPA1 FLNB POSTN PAN2 SERPINA3

Down-regulated or lower (47):
ACKR3, BASP1, BICC1, BLNK, CHIC2, CYP3A5, DAB2, DNAJB6, EGFR, ENPP2, GSDMB, H1-2, HBB, HOPX, HSPA6, IGFBP3, IRF8, IVNS1ABP, MAF, MAGEA3, MAGEA6, MEIS2, MSH6, MTA1, MTSS1,
NR2F1, NREP, PDGFRA, PHACTR2, PLPP3, PLXNB2, QPRT, RGS5, RIN2, RNF128, RNF19B, S100A12, S100A7, S100A9, SERPINE2, SFRP1, SPRR1A, SUPV3L1, TMEM158, TRIB2, VNN1, WNT5A

Gene set: LJP008 HCC515 24H-resveratrol-10
